# BRD-A10420615_Cyclopiazonic Acid_PC3_24.0_h_10.0_um

Organism: Homo sapiens
Source: Harmonizome dataset LINCS L1000 CMAP Signatures of Differentially Expressed Genes for Small Molecules
Set type: small molecule perturbation
Association: gene-small molecule associations by differential expression of gene following small molecule perturbation
Measurement: gene expression by L1000 assay

Increased expression (66):
- CYP1B1 (cytochrome P450 family 1 subfamily B member 1)
- ZNF24 (zinc finger protein 24)
- TFAP2A (transcription factor AP-2 alpha)
- NUPR1 (nuclear protein 1, transcriptional regulator)
- SHMT2 (serine hydroxymethyltransferase 2)
- SRRM2 (serine/arginine repetitive matrix 2)
- SARS1 (seryl-tRNA synthetase 1)
- NRIP1 (nuclear receptor interacting protein 1)
- ASNS (asparagine synthetase (glutamine-hydrolyzing))
- S100P (S100 calcium binding protein P)
- MUC5B (mucin 5B, oligomeric mucus/gel-forming)
- SNHG32 (small nucleolar RNA host gene 32)
- TOB1 (transducer of ERBB2, 1)
- XPOT (exportin for tRNA)
- ANXA3 (annexin A3)
- CTH (cystathionine gamma-lyase)
- DSP (desmoplakin)
- SLC7A11 (solute carrier family 7 member 11)
- KLF5 (KLF transcription factor 5)
- SFN (stratifin)
- IFRD1 (interferon related developmental regulator 1)
- AKR1C2 (aldo-keto reductase family 1 member C2)
- SULT1A1 (sulfotransferase family 1A member 1)
- AARS1 (alanyl-tRNA synthetase 1)
- PAN2 (poly(A) specific ribonuclease subunit PAN2)
- IDI1 (isopentenyl-diphosphate delta isomerase 1)
- MSMO1 (methylsterol monooxygenase 1)
- TBC1D9 (TBC1 domain family member 9)
- SPINT2 (serine peptidase inhibitor, Kunitz type 2)
- ME1 (malic enzyme 1)
- XBP1 (X-box binding protein 1)
- MTHFD2 (methylenetetrahydrofolate dehydrogenase (NADP+ dependent) 2, methenyltetrahydrofolate cyclohydrolase)
- RNASET2 (ribonuclease T2)
- NEBL (nebulette)
- DDIT3 (DNA damage inducible transcript 3)
- IRS2 (insulin receptor substrate 2)
- LTF (lactotransferrin)
- PHGDH (phosphoglycerate dehydrogenase)
- AGR2 (anterior gradient 2, protein disulphide isomerase family member)
- INSIG1 (insulin induced gene 1)
- VEGFA (vascular endothelial growth factor A)
- TRIB3 (tribbles pseudokinase 3)
- CDH1 (cadherin 1)
- HMGCS1 (3-hydroxy-3-methylglutaryl-CoA synthase 1)
- MARS1 (methionyl-tRNA synthetase 1)
- GARS1 (glycyl-tRNA synthetase 1)
- ACSL3 (acyl-CoA synthetase long chain family member 3)
- EPRS1 (glutamyl-prolyl-tRNA synthetase 1)
- SLC3A2 (solute carrier family 3 member 2)
- DNAJB9 (DnaJ heat shock protein family (Hsp40) member B9)
- GALNT3 (polypeptide N-acetylgalactosaminyltransferase 3)
- ARHGEF2 (Rho/Rac guanine nucleotide exchange factor 2)
- HERPUD1 (homocysteine inducible ER protein with ubiquitin like domain 1)
- DDIT4 (DNA damage inducible transcript 4)
- MLPH (melanophilin)
- SLC7A1 (solute carrier family 7 member 1)
- SCD (stearoyl-CoA desaturase)
- STC2 (stanniocalcin 2)
- PSAT1 (phosphoserine aminotransferase 1)
- CDC42BPA (CDC42 binding protein kinase alpha)
- LDLR (low density lipoprotein receptor)
- TXNIP (thioredoxin interacting protein)
- NUCB2 (nucleobindin 2)
- SCNN1A (sodium channel epithelial 1 subunit alpha)
- STEAP1 (STEAP family member 1)
- HMOX1 (heme oxygenase 1)

Decreased expression (38):
MDFIC, ZEB1, LMNB1, SNX10, PRKAR2B, SERPINE1, TGM2, CCN2, STMN1, PAX6, VCAN, GTF2A2, ARHGDIB, OIP5, CHEK1, HOPX, YWHAE, LGALS1, NUSAP1, CD44, EFEMP1, PCLAF, 1060P11.3, PROM1, TYMS,
NT5DC2, PDE4B, CXCL10, MMP7, CD93, CLEC2B, PEA15, TNFSF10, FSD1, PBX1, ENC1, MEX3D, KIF20A
